# LJP008 PC3 24H-decitabine-0.37

Organism: Homo sapiens
Source: Enrichr library LINCS L1000 Chem Pert
Set type: genes differentially expressed after treatment with a drug or compound
Resource: https://clue.io/

Up-regulated or higher (39):
- ELANE (elastase, neutrophil expressed)
- GATA3 (GATA binding protein 3)
- ZFP36L2 (ZFP36 like 2 zinc finger CCCH-type)
- CCN3 (cellular communication network factor 3)
- FAM117A (family with sequence similarity 117 member A)
- LAGE3 (L antigen family member 3)
- CXADR (CXADR cell adhesion molecule)
- MAGEA3 (MAGE family member A3)
- EREG (epiregulin)
- AZU1 (azurocidin 1)
- PDGFD (platelet derived growth factor D)
- IRF4 (interferon regulatory factor 4)
- ZNF91 (zinc finger protein 91)
- ITGB7 (integrin subunit beta 7)
- BEX3 (brain expressed X-linked 3)
- LOX (lysyl oxidase)
- CHMP6 (charged multivesicular body protein 6)
- FHL1 (four and a half LIM domains 1)
- CXCL11 (C-X-C motif chemokine ligand 11)
- CCDC92 (coiled-coil domain containing 92)
- OAT (ornithine aminotransferase)
- GSTM3 (glutathione S-transferase mu 3)
- IGL (immunoglobulin lambda locus)
- XIST (X inactive specific transcript)
- GRN (granulin precursor)
- GPC4 (glypican 4)
- BEX1 (brain expressed X-linked 1)
- KRT19 (keratin 19)
- CLU (clusterin)
- TOMM70 (translocase of outer mitochondrial membrane 70)
- MFAP5 (microfibril associated protein 5)
- ADD3 (adducin 3)
- PRR7 (proline rich 7, synaptic)
- PIGB (phosphatidylinositol glycan anchor biosynthesis class B)
- IGKC (immunoglobulin kappa constant)
- CXCL14 (C-X-C motif chemokine ligand 14)
- STK38L (serine/threonine kinase 38 like)
- RHOQ (ras homolog family member Q)
- SCGB2A2 (secretoglobin family 2A member 2)

Down-regulated or lower (39):
- CDA (cytidine deaminase)
- NIBAN1 (niban apoptosis regulator 1)
- ADCY9 (adenylate cyclase 9)
- EEF1D (eukaryotic translation elongation factor 1 delta)
- WNT5A (Wnt family member 5A)
- SVIL (supervillin)
- MAPKAPK3 (MAPK activated protein kinase 3)
- VPS28 (VPS28 subunit of ESCRT-I)
- LUC7L3 (LUC7 like 3 pre-mRNA splicing factor)
- CAV2 (caveolin 2)
- BCHE (butyrylcholinesterase)
- AOC1 (amine oxidase copper containing 1)
- TGFA (transforming growth factor alpha)
- IDH2 (isocitrate dehydrogenase (NADP(+)) 2)
- TGM2 (transglutaminase 2)
- BPHL (biphenyl hydrolase like)
- KHDC4 (KH domain containing 4, pre-mRNA splicing factor)
- TFAP2C (transcription factor AP-2 gamma)
- WWTR1 (WW domain containing transcription regulator 1)
- MACROH2A1 (macroH2A.1 histone)
- MYBL1 (MYB proto-oncogene like 1)
- TENT4A (terminal nucleotidyltransferase 4A)
- F3 (coagulation factor III, tissue factor)
- HAL (histidine ammonia-lyase)
- PACSIN3 (protein kinase C and casein kinase substrate in neurons 3)
- CAMK2N1 (calcium/calmodulin dependent protein kinase II inhibitor 1)
- OPN3 (opsin 3)
- MAP4K4 (mitogen-activated protein kinase kinase kinase kinase 4)
- RHBDF1 (rhomboid 5 homolog 1)
- NNMT (nicotinamide N-methyltransferase)
- SCNN1A (sodium channel epithelial 1 subunit alpha)
- TMEM176B (transmembrane protein 176B)
- FAS (Fas cell surface death receptor)
- ADGRG2 (adhesion G protein-coupled receptor G2)
- ABCG1 (ATP binding cassette subfamily G member 1)
- KRT23 (keratin 23)
- DEFB1 (defensin beta 1)
- ACTG2 (actin gamma 2, smooth muscle)
- EPAS1 (endothelial PAS domain protein 1)
